Organism: Homo sapiens
Source: Enrichr library LINCS L1000 Chem Pert
Set type: genes differentially expressed after treatment with a drug or compound
Resource: https://clue.io/

Up-regulated or higher (36):
- AAGAB (alpha and gamma adaptin binding protein)
- ASPN (asporin)
- LCP2 (lymphocyte cytosolic protein 2)
- CRB1 (crumbs cell polarity complex component 1)
- ADAM28 (ADAM metallopeptidase domain 28)
- LAX1 (lymphocyte transmembrane adaptor 1)
- DDX17 (DEAD-box helicase 17)
- AQP1 (aquaporin 1 (Colton blood group))
- RAB11FIP2 (RAB11 family interacting protein 2)
- NR4A2 (nuclear receptor subfamily 4 group A member 2)
- DDX60 (DExD/H-box helicase 60)
- KDM4A (lysine demethylase 4A)
- GUF1 (GTP binding elongation factor GUF1)
- PTMA (prothymosin alpha)
- ZNF287 (zinc finger protein 287)
- IL15 (interleukin 15)
- RHOV (ras homolog family member V)
- TIMELESS (timeless circadian regulator)
- CCL5 (C-C motif chemokine ligand 5)
- BTNL2 (butyrophilin like 2)
- FZD1 (frizzled class receptor 1)
- ATXN7L1 (ataxin 7 like 1)
- PNLIPRP1 (pancreatic lipase related protein 1)
- CAPNS1 (calpain small subunit 1)
- BFSP2 (beaded filament structural protein 2)
- ZNF821 (zinc finger protein 821)
- BABAM2 (BRISC and BRCA1 A complex member 2)
- ASB4 (ankyrin repeat and SOCS box containing 4)
- PODNL1 (podocan like 1)
- EHMT1 (euchromatic histone lysine methyltransferase 1)
- ZNF862 (zinc finger protein 862)
- BLOC1S1 (biogenesis of lysosomal organelles complex 1 subunit 1)
- STXBP1 (syntaxin binding protein 1)
- ADGRB1 (adhesion G protein-coupled receptor B1)
- ZSCAN18 (zinc finger and SCAN domain containing 18)
- KPNA6 (karyopherin subunit alpha 6)

Down-regulated or lower (34):
- ABCG1 (ATP binding cassette subfamily G member 1)
- ACAA1 (acetyl-CoA acyltransferase 1)
- ADK (adenosine kinase)
- ATP5MJ (ATP synthase membrane subunit j)
- BCR (BCR activator of RhoGEF and GTPase)
- C14orf93 (chromosome 14 open reading frame 93)
- C6orf62 (chromosome 6 open reading frame 62)
- CACNA1I (calcium voltage-gated channel subunit alpha1 I)
- CCL18 (C-C motif chemokine ligand 18)
- CPD (carboxypeptidase D)
- DHRS9 (dehydrogenase/reductase 9)
- DOCK6 (dedicator of cytokinesis 6)
- DYNLT3 (dynein light chain Tctex-type 3)
- EIF3M (eukaryotic translation initiation factor 3 subunit M)
- ENTREP3 (endosomal transmembrane epsin interactor 3)
- GRIK1 (glutamate ionotropic receptor kainate type subunit 1)
- H2AC11 (H2A clustered histone 11)
- IL13RA1 (interleukin 13 receptor subunit alpha 1)
- ITGA2B (integrin subunit alpha 2b)
- NPAS1 (neuronal PAS domain protein 1)
- NPHS1 (NPHS1 adhesion molecule, nephrin)
- NPR2 (natriuretic peptide receptor 2)
- PATZ1 (POZ/BTB and AT hook containing zinc finger 1)
- PKLR (pyruvate kinase L/R)
- PLCE1 (phospholipase C epsilon 1)
- PPIB (peptidylprolyl isomerase B)
- SERPINA6 (serpin family A member 6)
- TMEM109 (transmembrane protein 109)
- WASHC3 (WASH complex subunit 3)
- YWHAB (tyrosine 3-monooxygenase/tryptophan 5-monooxygenase activation protein beta)
- ZNF783 (zinc finger protein 783)
- ZNHIT2 (zinc finger HIT-type containing 2)
- ZWINT (ZW10 interacting kinetochore protein)
- ZXDB (zinc finger X-linked duplicated B)

Gene list: CPC017 HEPG2 6H-arecaidine propargyl ester tosylate-10.0
